Gene set: hMPV_48Hour_18234263_GSE8961
Species: Homo sapiens
Database: Harmonizome dataset GEO Signatures of Differentially Expressed Genes for Viral Infections
Study: GSE8961
Link: http://www.ncbi.nlm.nih.gov/geo/query/acc.cgi?acc=GSE8961
Set type: virus perturbation
Association: gene-virus associations by differential expression of gene following viral infection
Measurement: gene expression by microarray

Increased expression (300):
ITSN2, NLRC5, IRF1, IRF9, NFKBIZ, CTSS, CEBPG, IFIT3, APOL1, TIPARP, TDRD7, DUSP5, RPS6KC1, PCGF5, INO80D, EFNA1, YME1L1, WDR26, ACVR1, EP300, AHR, IER5, GFPT2, NFKBIA, IFIT5,
KDM5B, PXDC1, MORC3, OAS1, MAP4K4, BCL10, RNF19B, JUN, NR0B1, AMMECR1L, SNX6, DMTF1, FBN2, GADD45A, ZEB2, NAV2, RND3, MREG, OR2AK2, DNAJB9, FNIP2, ZNF638, CXCL3, GRB10, OGFRL1,
SRP54, BRAF, NEDD1, VPS4B, IFIT2, TJP1, PPP2R2A, PUS7, ARSK, CDK7, SOD2, CDK12, CCL5, SAMD9L, RSAD2, YY1AP1, KPNA5, WIPI1, ZC3HAV1, FGF2, PLAUR, HAVCR1, B4GALT5, RNF149, TAP1,
USP42, MID1IP1, CCDC73, TNFAIP3, TGIF1, SAV1, ERV3-2, ISG15, FYN, BANK1, SYT1, IL15RA, RAB8B, ASAP1, PLAAT4, YIPF6, WTAP, BRD2, SERPINE1, ZNF704, ELOVL7, NR2F1, KLF4, HLA-A, RSRC2,
RYBP, SRPK2, CLDN1, ETS1, RIGI, TUFT1, TMEM38B, TRIM21, INPP5D, MXD1, ZC3H12C, CSPP1, MAP3K8, RAPH1, MBNL2, MED13, SAMHD1, CCL20, RPS27, TANK, HIPK3, ZC3H11A, TLE4, NR1D2, SP100,
DENND4C, ADAM17, GFPT1, CXCR4, CCL2, GBP1, CEBPB, JAK2, ZNF655, TRIM22, TLNRD1, CLIP1, LGMN, RAPGEF6, TYW5, DDX60, CMPK2, APOL6, JMJD6, MSANTD3, RAB9A, B2M, CXCL10, LZTFL1, SYNPO2,
RBMS2, LYN, USP18, ZNF676, NFIL3, EXT1, CSRP2, MX1, SNORD114-3, SLC2A13, WARS1, EGR1, TRIM26, ZNF670, SHFL, PNPT1, FRMD6, NFX1, EIF5, SPRY2, MT1H, ALPK2, AEBP2, PARP9, ERRFI1,
AHCYL2, TRIM38, TOM1L1, ZNF274, PLPP6, NAB1, NCOA3, LOC401317, PPP2R3C, TENT5A, OASL, GLIPR1, PLA2G4C, BCL6, FOXA1, CREBRF, RAB2B, IFI44, NMRAL2P, RC3H1, FOSL1, DYNC1LI2, ARHGEF28, UBAP1, GCA,
IFITM2, LUC7L, SAMD4A, GABARAPL1, CD55, FBN1, SETX, HSPA9, RTL6, GPBP1, SRRM1, ARIH1, ZBTB10, SP110, PLEKHA3, CCDC50, HLA-E, ATXN1L, ETS2, DICER1, GCH1, SMCR8, HARS1, SNHG1, SLFN5,
EZH2, PI3, CDKN2C, MT2A, IFRD1, HSPBAP1, MORF4L2, N4BP2L2, MAMLD1, CLINT1, IL4R, SH3GLB1, LACC1, PRSS23, IFITM1, PTX3, PTGS2, ABI1, HERPUD1, SLC17A9, RICTOR, ZNF22, PNP, ENC1, MSX1,
TRIM14, UGCG, TAF7, WAC, DNAJB11, UBE2Z, CLCN3, TMEM140, PDP1, MMAA, S100A8, PDE4B, SLC25A37, ZNF451, NOC3L, FAF2, CXCL5, AFAP1L2, PMAIP1, RB1CC1, QKI, MLKL, AEN, PLCB4, SH3KBP1,
CCN1, RING1, TMEM47, GPATCH8, THAP3, IFIH1, NEMP1, LGALS8, NMI, NUP58, IL32, TRA2A, RTP4, RBCK1, SLC33A1, CD38, XBP1, RSPRY1, CEP164, RNMT, HNRNPA1, GABPB1, ADAR, HELZ, RNF114

Decreased expression (300):
CYC1 KIF9 NNMT MRPS7 CHMP2A TMEM147 UBA52 CD63 SEC11A FDPS PTDSS1 HAGH NRM GRHPR STX7 HMMR EBPL PSMD8 PPP1CC TPCN1 RAB5IF RPP25L NDUFAB1 GSS MAFG-AS1
TIPRL RPL15 GNA12 ODC1 UCHL1 GPHRA PSMB6 SLC25A5 EIF4EBP1 VPS4A UCP2 JTB PIGC PSMC5 STMP1 TRIM7 EXOSC7 NDFIP1 BABAM2 NDUFA6 PGRMC1 CENPW RTRAF CXXC5 SNRPD1
OST4 LTA4H TMBIM4 ACTR10 NAXE ATP5PB POLE4 COX6B1 MCM6 TMEM14C SHCBP1 ADSL HEXB DENND11 CDKN3 TRAK2 MLPH SLC25A19 ZNHIT3 RBM8A FDFT1 GSTA4 DNM1 NDUFS2 NHP2
FOXK2 MIEN1 PJVK TXNDC17 SLC25A3 NXPE3 RNASEH2A NDUFC2 PAPSS2 PCTP NDUFB5 C6orf89 ZNF580 CYREN PDHA1 SETD7 EEF2K TMCO1 PSRC1 SKIC8 USP31 DHFR PMVK ATIC TMEM98
MDH2 MAP4 SLC25A16 TOMM20 CLSTN1 SAAL1 CORO2A PRDX5 RAB26 PTRHD1 TMEM65 MMP7 NTHL1 NICN1 MYO5C MKKS RSKR TOR3A LDOC1 RAB15 TUBA4A PGM1 PLP2 RNASEK URI1
RPL37 COPS3 TP53 LAMTOR1 ABHD2 DDR1 UFC1 TRAPPC3 BTBD6 EIF4B PPM1G OLFML3 TRIM16L TOMM5 ANXA13 DPH5 ASRGL1 MRPL51 CHCHD3 GDE1 AMZ2 TPRG1L H2AZ1 THAP12 COPS7A
SPRED1 HEBP1 TOMM70 STRN PGAP3 VTI1B ERFE FIBP RPA2 ALG6 ALDH3A2 KRT10 FBL PAICS PHF19 ANP32A FBXO9 BUB3 TMX2 ATP5IF1 GLUD1 MOSPD3 CAMK2N1 TMC5 PFDN5
VASH1 RPP30 PIK3CB APOC1 KIF23 MEST CCDC92 DUSP14 RPL3 CYFIP2 PEX6 LOC93622 CERS6 RAB8A RFLNB MTCH2 PRDX6 MRPS28 MFSD6 THEM4 FBXL4 UBL3 HELLS SHQ1 FEN1
PAFAH1B3 TSEN34 NGRN LAMTOR5 PPME1 HMGN4 MRPL13 STRADB MBOAT2 FZD3 TSPAN6 EBP XTBD1 RPS4Y1 GPRIN2 RBM3 SPAG5 PSMD13 UQCC4 ATP11A SARS2 ITFG1 FNBP1L HSPA4 ACTBL2
NIPSNAP1 EXD2 LCMT1 SAPCD2 NXN SLC25A45 GTF2E2 ITGB1BP1 CDK4 ELF3 SCAP SLC25A13 IPO5 MRPS5 LDAH MRPL27 MXRA7 CABLES1 ABHD4 RHOT1 DLEU1 LINC01560 LOC339803 PRAF2 ICMT
CDK5RAP2 NDUFB10 KLHDC2 HCFC1R1 APMAP AGAP1 HPGD CAPZA2 NQO2 GOT2 MLH1 PIGP RAB40B NUP205 AKIP1 PDZD11 CFAP68 PSME3IP1 ALDH5A1 DCAF4 GNB5 FIS1 KIF4A EMB HPS4
SKA3 TXN2 REEP5 PGAP4 LOC100131564 AIMP1 THAP11 ATXN10 JPT1 MRPS27 PSMB3 CRYZ TM4SF18 TKT GUSB RAB4A DMAC2L TCTA COX7A2L CALM3 YWHAG ALDH9A1 UPF3A AHCY RBPMS2
